# BRD-K33272502_DG-041_PC3_6.0_h_40.0_um

Organism: Homo sapiens
Source: Harmonizome dataset LINCS L1000 CMAP Signatures of Differentially Expressed Genes for Small Molecules
Set type: small molecule perturbation
Association: gene-small molecule associations by differential expression of gene following small molecule perturbation
Measurement: gene expression by L1000 assay

Increased expression (74):
1060P11.3, AARS1, ASNS, ATF4, CARS1, CDKN1A, CEBPG, CEMIP, CHAC1, CLDN3, CLIC4, CTH, CXCL3, CYP1B1, DDIT3, DDIT4, DDX21, DNAJB9, EPRS1, FKBP11, FOXO1, GADD45A, GARS1, GRIA2, H1-0,
HERPUD1, HMOX1, HOMER2, HSPA13, IARS1, IFRD1, IGHM, INSIG1, JUND, KYAT3, LGR5, LTF, MARS1, MMP9, MS4A1, MTHFD2, NFIL3, NUPR1, PCK2, PHGDH, PMAIP1, PPP1R15A, PSAT1, PSPH, PTGS2,
PTP4A1, RELB, RSL24D1, S100P, SARS1, SERP1, SLC1A4, SLC3A2, SLC7A1, SLC7A11, SLC7A5, SOD2, SRC, STC2, TAF1D, TIPARP, TRIB3, UCP2, VEGFA, WARS1, XBP1, XPOT, YARS1, ZFAND5

Decreased expression (32):
ACTG2, AQP3, B3GNT1, CAV1, CDCA4, CFD, CSRP1, CXADR, DPYSL3, DUSP4, EFNB2, ENO1, F2R, GUSBP3, H2BC5, HOXA10, HOXB7, KRT1, KRT18, KRT7, MID1, NFIB, NMU, NREP, PPP1R14B,
SDC1, SFN, SPON1, SYNM, TFPI, TGM2, WWTR1
